Set: BL-074
Species: Homo sapiens
Database: Enrichr library LINCS L1000 Chem Pert Consensus Sigs
Set type: genes differentially expressed after treatment with a drug or compound
Resource: https://maayanlab.cloud/sigcom-lincs/#/Download

Up-regulated or higher (250):
ABCG2, ACTG2, ADA2, ADGRG6, AFP, AK1, AKR7A2, ALG6, ALOX5, ALOX5AP, ALPP, AMIGO2, AMMECR1, ANK3, ANXA3, AOC1, AP2S1, APOL1, ARG1, ARHGDIB, ARPC5L, ASPN, ATP5IF1, ATP5PB, BPGM,
BRD3OS, BST2, BTG3, C1QA, C1QB, CAP2, CAPRIN2, CAPZB, CD59, CD69, CDA, CDC20, CDC42, CDCA4, CDH1, CDH11, CDH6, CETN2, CFAP20, CFAP298, CFI, CHAC1, CHL1, CISD1, CKB,
CLEC2B, CLEC7A, CNOT7, COA3, COL11A1, COL1A2, COL4A5, COL5A1, COL7A1, COPS7A, CPM, CPNE1, CSRP1, CTSZ, CX3CR1, CXCL8, CYP4B1, DENND1B, DIO1, DIRAS3, DKK1, DLK1, DNAJA1, DNAJC7, DNTTIP2,
EDNRA, EFEMP1, EFHC1, EIF5B, EPCAM, ESR1, FAM162A, FCGBP, FCGR2A, FCGR3B, FGFR3, FJX1, FOLR1, FOXO1, G0S2, GALNT11, GASK1B, GBP1, GBP2, GCA, GDI2, GGCT, GPATCH2, GPR65, GPRC5A,
GRWD1, GSTM3, HACD3, HAMP, HIGD1A, HK1, HSPA2, HSPA8, ID1, IER2, IFITM3, IFNG, IFRD2, IGFBP4, IKZF1, IL1B, INHBB, INPP5F, JUNB, JUP, KCNJ15, KIAA0232, KRT10, KRT19, LAPTM4B,
LITAF, LOX, LOXL2, LPAR6, LRRC17, LRRN3, MAGEA3, MAGEA6, MAK16, MAN1C1, MAN2B2, MAP9, MBP, MECOM, MGST2, MICAL2, MMP11, MRPL17, MSH6, MXRA5, MYL12B, MYL6, NEFH, NLRP2, NR2F6,
NR4A2, ODC1, OLR1, ORM1, P2RY13, P3H2, PDCD10, PDGFC, PECR, PIK3C2B, PIK3CD, PIM1, PKIA, PLAUR, PLBD1, PLK1, PLLP, PLS1, PODXL, POLR2G, POP5, POSTN, PPOX, PPP1R13B, PPP2R2B,
PPT1, PRDX2, PRKX, PSMG1, PTDSS1, PVALB, PYCARD, RAB5C, RAD54B, RBP1, RGS16, RGS4, RIMBP2, RNASET2, ROBO1, RPS6KA1, RRP8, S100A10, SCP2, SDC4, SELENBP1, SERPINA1, SERPINF1, SET, SIK1,
SLC2A1, SLC2A3, SLC2A5, SLPI, SMARCA1, SNRPD3, SORD, SPINT2, SSBP1, STOM, STXBP2, SULF1, SULT1A1, SULT1A2, SUMO3, TACSTD2, TAL1, TAX1BP3, TCTN1, TFRC, TGFBR2, TMEM106C, TMEM223, TMEM9B, TNFRSF12A,
TOB1, TOR1A, TRA2B, TRMT5, TSPAN4, TTR, TWF1, TWSG1, TXNDC9, UCP2, UGCG, UROD, UXS1, VAMP8, VOPP1, VPS35, VSIG4, WFDC1, WSB2, YME1L1, ZMYND8, ZNF331, ZNF432, ZNF544, ZWINT

Down-regulated or lower (245):
ARMCX3, LEF1, DNAJC12, PLA2G2A, CYP2E1, MYL2, ICAM2, TYMP, AZGP1, PIEZO1, GSTP1, DSG2, SFRP1, HBB, ITGA5, MAGED1, SERINC5, ARID4B, ACVR1, KLF2, SOD2, PDK4, ETS2, CKM, ALDH2,
CXCL12, KLHL21, NCAM1, CDKN1C, NKX3-1, CLCA2, BEX4, ANG, EIF2AK3, GPC4, ABHD4, ANKRD28, LGALS1, HOMER3, LMO2, SLC12A2, GAS1, SATB2, TSC22D1, SCD, NTRK2, VDAC1, ZNF107, SERPINB2, LAT2,
ST6GALNAC5, JCHAIN, RFX5, MUC5B, AADAC, FKBP11, CAMKK2, NGRN, CDC25B, GEM, CCL21, AOX1, GPX1, UCHL1, SCGB2A2, SLC25A28, FADS3, TNFRSF17, KRT6A, SGK1, ADA, KLF4, GREM1, MAP7, TSPAN8,
CYP1B1, FAM3C, ALDOB, LGALS2, MICALL1, CCNG2, KLHL24, CD99, GLS, BTG1, KRT14, PAN2, PDZK1, HMOX1, CR2, POU2AF1, CHI3L1, PRKAR2B, GPR137B, DGKD, CEACAM5, TTN, ACTA1, ZNF318, NNMT,
ARMCX1, CLU, PSAP, ADH1B, AIM2, STK38L, ACSL1, CCL19, SLC39A6, HYOU1, RAPGEF5, MYCN, FOXN3, BEX1, APOD, PDZRN3, SORBS2, MB, STK26, APLP2, HMG20B, CXCL5, MYO1D, COX7A1, ENPP2,
KANK1, MTHFD2, DYNC1H1, MYB, SPRY1, EPHX1, RHOQ, PJA2, SASH1, HMGCS2, RRP12, GOLM1, BACE2, FHL1, CDK6, SLC27A3, CXCL13, NOVA1, MN1, EZH2, GSTA4, S100A7, WASHC4, PRELID3B, IFI30,
PITPNC1, DPYSL2, PLCB1, TCF7L1, RUBCNL, GPX4, POMZP3, FNDC3B, LYZ, SRPX, TXNRD1, REEP1, SPRED2, UBA1, RRBP1, HOXC6, INSIG1, MTUS1, PLPP3, HERPUD1, FGFR1, MT1M, PFKM, DACH1, TCF4,
TFF3, CEP170, AGTR1, FADS1, ATF7IP, TRIP6, TMEM123, PROM1, LAMP2, PIP, ANPEP, MAOA, SEMA6A, QPCT, FADS2, SEL1L3, ZKSCAN1, P2RX4, CPB1, P4HB, TARP, PLSCR4, TNFAIP8, TWIST1, MED13,
SLC26A2, CERS6, GALNT7, TFF1, SPRR1B, FGF13, SH2B2, ZBTB18, PYGB, RRAGD, MLLT11, CXCL10, NDUFV1, FASN, ITGA7, MAGEB2, SRC, MGLL, SMAD4, NRN1, TUBB2A, SWAP70, RUFY3, MZB1, SLC16A6,
P4HTM, RNH1, HMGCS1, IRF7, CALHM2, EPHB3, OAS3, ALDH6A1, ITPRID2, CYB5A, SAP30, SETBP1, CSTA, REG1A, PANK3, KLHL41, CALML5, MS4A1, GOT1, DAPK1
